Set: CPC013 A375 6H-np-001821-10.0
Species: Homo sapiens
Database: Enrichr library LINCS L1000 Chem Pert
Set type: genes differentially expressed after treatment with a drug or compound
Resource: https://clue.io/

Up-regulated or higher (62):
DICER1, PRCP, RNF34, CLEC16A, PRY, IRS4, AURKB, C6orf47, THRA, IMPG2, BBX, ADRA1A, TG, ELK4, RITA1, LIMCH1, DTL, HSP90B1, IGHM, HSPH1, BFSP2, AGER, DDX28, KRT5, DCUN1D4,
KIF15, PTK2B, TBC1D1, MAPRE3, TLCD3A, KIAA0319, DYNC1LI1, C11orf71, ABR, RHOV, COIL, CDKL3, WASHC3, EPS15, NR0B2, APAF1, HLTF, LAP3, KAT7, ARHGAP12, HLF, CYP1A2, MELK, PSMD10, PHGDH,
BMERB1, KIF5C, ODR4, INVS, CENPC, TSR3, APOE, IL16, CST6, NR0B1, CHRNA5, P4HA2

Down-regulated or lower (81):
AGK, AKR1C1, ALCAM, ALDH4A1, ALX3, ANXA2P2, APEH, ARHGAP26, ARHGEF18, ARID1A, ASAP2, ASAP3, ASIC2, ASMT, ATG12, ATP2C1, ATP5MG, ATP6V0C, ATP9A, ATRAID, ATXN7L1, B4GALT2, BCLAF1, BHLHE40, BNC1,
CANX, CCL5, CD209, CD55, CDC23, CDC42BPA, CDC42SE1, CHMP3, CLCA2, CLPP, CMPK1, COMT, COPE, COPS7B, COPS8, COPZ1, CPNE3, CPNE6, CRYGA, CRYGB, CRYGC, CUL4B, CYLD, CYSLTR2, DAXX,
DCAF8, DHDDS, DHX38, DNTTIP2, DPM3, EBP, EFCAB11, EHMT1, EIF2B3, EPAS1, ERC2-IT1, FXR2, FXYD6, GGA1, GP2, GRIN1, H2BC8, HLA-DMA, HLA-DOA, ID2, ID4, IL1R1, LINC01565, LPGAT1, MYDGF,
OXA1L, POP4, RAC2, RAI14, ZNF821, ZSCAN2
